BRD-A20126139_-666_A549_24.0_h_10.0_um
Homo sapiens, Harmonizome dataset LINCS L1000 CMAP Signatures of Differentially Expressed Genes for Small Molecules

Set type: small molecule perturbation
Association: gene-small molecule associations by differential expression of gene following small molecule perturbation
Measurement: gene expression by L1000 assay

Increased expression (86):
PTGER4 ALCAM KLF9 NDRG1 MYO1B S100A2 MTSS1 HMGN3 NFKBIA RGS2 ITGBL1 UCP2 EIF2S1 NEBL SCG5 KRT5 F13A1 KLF2 TRIM29 KLF6 DSP STK26 SERPINB5 PTK2 SFN
SQOR HLA-DQB1 1060P11.3 CFD CALCA ZBTB16 DUSP1 ZFP36 RPL37A S100A14 SYBU RHOB LPL SIK1 CD59 TOB1 STX1A TFAP2B GADD45B GCH1 S100A8 ASS1 SERPINA1 CEBPD AQP3
ADI1 S100P TRAM2 CSTA VAMP8 AHNAK2 SERPINB1 IGL BCL6 TOX GLUL MAOA NUPR1 F11R BAG1 FKBP5 KRT17 SIX2 DHRS2 TSC22D3 MTMR2 KRT14 COMP PDLIM1 PRKCD
CPS1 GLRX TMEM45A SERPINE1 DDIT4 SLC16A3 TIMM22 RNF167 KRT6A ENOPH1 ZW10

Decreased expression (73):
- ABCC4 (ATP binding cassette subfamily C member 4 (PEL blood group))
- AGR2 (anterior gradient 2, protein disulphide isomerase family member)
- ANXA1 (annexin A1)
- ARL4C (ARF like GTPase 4C)
- CCL2 (C-C motif chemokine ligand 2)
- CDH11 (cadherin 11)
- CEACAM1 (CEA cell adhesion molecule 1)
- CHAC1 (ChaC glutathione specific gamma-glutamylcyclotransferase 1)
- CLDN10 (claudin 10)
- CNN3 (calponin 3)
- COL5A2 (collagen type V alpha 2 chain)
- COL6A1 (collagen type VI alpha 1 chain)
- COLEC12 (collectin subfamily member 12)
- CRISP3 (cysteine rich secretory protein 3)
- CSGALNACT1 (chondroitin sulfate N-acetylgalactosaminyltransferase 1)
- CST1 (cystatin SN)
- CST4 (cystatin S)
- CTNNAL1 (catenin alpha like 1)
- CTSL (cathepsin L)
- CXCL12 (C-X-C motif chemokine ligand 12)
- CXCL8 (C-X-C motif chemokine ligand 8)
- DST (dystonin)
- EPB41L3 (erythrocyte membrane protein band 4.1 like 3)
- FABP5 (fatty acid binding protein 5)
- FKBP1A (FKBP prolyl isomerase 1A)
- FOSL1 (FOS like 1, AP-1 transcription factor subunit)
- GALNT12 (polypeptide N-acetylgalactosaminyltransferase 12)
- HOXA5 (homeobox A5)
- HSPA4 (heat shock protein family A (Hsp70) member 4)
- ID4 (inhibitor of DNA binding 4)
- IER3 (immediate early response 3)
- IGF1 (insulin like growth factor 1)
- IGFBP3 (insulin like growth factor binding protein 3)
- KCNJ2 (potassium inwardly rectifying channel subfamily J member 2)
- LDB2 (LIM domain binding 2)
- LGALS1 (galectin 1)
- LTF (lactotransferrin)
- LXN (latexin)
- MACF1 (microtubule actin crosslinking factor 1)
- MAF (MAF bZIP transcription factor)
- MEF2C (myocyte enhancer factor 2C)
- MGP (matrix Gla protein)
- MID1 (midline 1)
- MMP7 (matrix metallopeptidase 7)
- MPPED2 (metallophosphoesterase domain containing 2)
- MTA1 (metastasis associated 1)
- NPTX1 (neuronal pentraxin 1)
- OLFM4 (olfactomedin 4)
- PCNA (proliferating cell nuclear antigen)
- PDE4B (phosphodiesterase 4B)
- PDLIM3 (PDZ and LIM domain 3)
- PHLDA1 (pleckstrin homology like domain family A member 1)
- PLAU (plasminogen activator, urokinase)
- PLCL2 (phospholipase C like 2)
- PLK2 (polo like kinase 2)
- PSMD2 (proteasome 26S subunit ubiquitin receptor, non-ATPase 2)
- RANBP1 (RAN binding protein 1)
- RAP1GAP (RAP1 GTPase activating protein)
- RARRES1 (retinoic acid receptor responder 1)
- RUBCNL (rubicon like autophagy enhancer)
- RUNX3 (RUNX family transcription factor 3)
- SCGB1D2 (secretoglobin family 1D member 2)
- SFRP1 (secreted frizzled related protein 1)
- SIRPA (signal regulatory protein alpha)
- SMAD3 (SMAD family member 3)
- SOX9 (SRY-box transcription factor 9)
- SPARC (secreted protein acidic and cysteine rich)
- TESC (tescalcin)
- TMEM158 (transmembrane protein 158)
- TRIM2 (tripartite motif containing 2)
- VTCN1 (V-set domain containing T cell activation inhibitor 1)
- ZEB1 (zinc finger E-box binding homeobox 1)
- ZNF586 (zinc finger protein 586)
